GNA11
Homo sapiens, CM4AI KOLF21J CRISPRi Gene Perturbation Atlas, Harmonizome

Up-regulated genes (252):
SHMT2 KLHDC3 LY96 ACP7 RNF222 NKX6-2 OR2J3 KCNH4 FAM114A2 LDHAL6B RRAD NPFF RHCE RIPPLY2 TAFA1 NLRP6 CYP2E1 CARD6 UMOD ELOVL3 PTH1R EVI5L LGALS7B C3AR1 LY6L
CDHR5 PRDM13 ASCL3 HNRNPA1L2 GRXCR2 NHLRC4 NECTIN1 EDAR RO60 GLRA3 ISM2 BMPR1A NPR3 UNC45B SERPINE1 IFITM5 TPRX1 NME2 CENPX RBX1 KIF13A CBX8 GPR85 CDSN SLC18A3
CYSLTR1 NUTM2E IL6 IL22RA1 C8orf90 INPP5E HKDC1 C3orf18 STYXL2 XCL2 CLRN2 TAS2R19 OR10A3 AKR1B15 HBA2 PDLIM4 LPAR6 SSX1 P2RX2 CCM2 TMEM132A C5AR2 SLC7A9 HCRT PABPC1L2A
GAS2L2 PIWIL2 PCDHB8 GLYATL3 RHEB KCNMB1 ZNF503 TBXA2R SPATA4 TUBA3D MLLT6 CSF2 OR2A1 UBE2B SLC6A17 RPS9 ACAA2 GATA6 HK3 NOG MYO7B TSSK4 UNC93A CAMK2B MCM3
MPHOSPH6 TGM7 CARD18 WDR43 ZNF556 NWD1 IL40 RAB44 GARIN1B CNDP1 FOXL2NB EPS8L3 IER5L HSPB2 CRH DGKI SAMD5 AGBL1 POF1B MAL2 TMIGD1 THBD CTXND1 KCNJ9 PPP1R3A
AGAP4 NSL1 ESAM HCRTR2 ENAM ANXA1 RASGRP4 LYL1 SURF1 SLC35G6 SERPINA11 PKD2L1 GALNTL5 TTLL8 PSMB2 KCNE1 COXFA4 DCAF5 MYOCOS MUC22 ZEB2 TEX35 JAML ETV3L PRM1
S100G PGA5 VMO1 TNR NDUFS5 DDHD1 KLHL33 DMRT1 RYK SAC3D1 STXBP5 FAF2 CFL1 APOBEC4 PSMA8 CRYBB2 ITGAM IGFBP2 GDPD4 CA5A LRRC72 ZNF98 CENPW BTG4 THTPA
PRDX6 ITK FBXO39 FPR2 KIF23 TMEM176B CTXN2 COMMD8 APOBEC3H UPK3B ANAPC13 CLRN1 GPR37L1 HTR6 LPAR5 ZNF704 TBX15 TAS2R46 PFN4 B4GAT1 FHIP1B LOC114841035 SNX17 LRRC32 GATA3
OFD1 COL1A1 SAA1 IQCF3 SSX3 ADHFE1 CD84 THADA SEC61B LAD1 MIP ZC3H18 DYDC1 ADCY4 EIF2D LIX1 PRB4 GRM2 ASB4 TNFRSF18 FAM9C ISG20L2 MRLN RPS2 STEAP3
MCM3AP ACVRL1 CD33 CNTN6 EGR3 HBA1 PPP1R16B KIF3B ZNF831 RPS4X CSF1R IL33 CCL5 GGTA1 FABP9 OR2B11 OR14A2 SLC34A1 VEZT RHOJ TRIM62 ECM1 PDE6A TCEA3 C1GALT1C1L
PMP2 DDX53
